Organism: Homo sapiens
Source: Enrichr library LINCS L1000 Chem Pert
Set type: genes differentially expressed after treatment with a drug or compound
Resource: https://clue.io/

Up-regulated or higher (106):
ZSCAN12, CDKN2D, IL21R, ITGAE, HLTF, RPL18, HNRNPH2, ATG9A, ACTB, GNL3L, ABCA5, LHCGR, ANXA2P1, RFPL2, RAD50, CEP164, PLK1, CHD4, CALM1, BHLHE40, AKR1C3, CRYZ, DHRS9, DYRK1B, SLC30A10,
UBQLN2, ZSCAN16, ABCA6, GRIN1, FMO2, NVL, RNASEH2A, CEP83, GTF2H3, FDFT1, AP1M2, RAC2, ENSA, CASP10, BTN3A2, DNAJC22, BBS4, ZZEF1, ERAP1, CASP6, SH3BP5, ASB4, GOLGA1, DCAF7, ARHGAP19,
RBMS1, TAF1A, AOX1, AMACR, CHMP1B, ZYX, ASIC2, APEH, ARID1A, BAG4, DERA, BNC2, CKB, PSMA7, CEP68, ARHGAP22, CIB2, DDX18, EDEM3, BAIAP2, HLF, AMDHD2, APBB2, KIRREL1, CCHCR1,
ANKRA2, PPIL2, ACSBG1, GOLGA2, ARHGAP25, ARHGEF3, CNPY2, SPPL2B, FAH, CKLF, EDN1, PUM2, ATP2B1, SOX11, IQGAP1, ATP6V0E1, ARID4B, ADCYAP1, ANGPTL2, CRTC3, MIA2, C6orf15, APOE, CLU, CREB3L1,
SLC38A6, DKK3, CHCHD7, NUP133, CNPPD1, CDC40

Down-regulated or lower (130):
- ENOPH1 (enolase-phosphatase 1)
- CRYBB1 (crystallin beta B1)
- ACTB (actin beta)
- CLOCK (clock circadian regulator)
- ADCY1 (adenylate cyclase 1)
- GABBR2 (gamma-aminobutyric acid type B receptor subunit 2)
- BTN3A1 (butyrophilin subfamily 3 member A1)
- AOX1 (aldehyde oxidase 1)
- CYP2W1 (cytochrome P450 family 2 subfamily W member 1)
- TADA3 (transcriptional adaptor 3)
- GPATCH3 (G-patch domain containing 3)
- ANKRD12 (ankyrin repeat domain 12)
- DLX4 (distal-less homeobox 4)
- CCNC (cyclin C)
- P2RY14 (purinergic receptor P2Y14)
- MYL9 (myosin light chain 9)
- GABRG2 (gamma-aminobutyric acid type A receptor subunit gamma2)
- TIMM17B (translocase of inner mitochondrial membrane 17B)
- GPLD1 (glycosylphosphatidylinositol specific phospholipase D1)
- RBCK1 (RANBP2-type and C3HC4-type zinc finger containing 1)
- DKFZP434A062 (uncharacterized LOC26102)
- FGF18 (fibroblast growth factor 18)
- ZC2HC1C (zinc finger C2HC-type containing 1C)
- BAD (BCL2 associated agonist of cell death)
- GNPDA1 (glucosamine-6-phosphate deaminase 1)
- ASTN1 (astrotactin 1)
- BCL6 (BCL6 transcription repressor)
- PIN1 (peptidylprolyl cis/trans isomerase, NIMA-interacting 1)
- CACNG2 (calcium voltage-gated channel auxiliary subunit gamma 2)
- TIMM10B (translocase of inner mitochondrial membrane 10B)
- AAK1 (AP2 associated kinase 1)
- C2CD5 (C2 calcium dependent domain containing 5)
- ATP6V0C (ATPase H+ transporting V0 subunit c)
- CACNG1 (calcium voltage-gated channel auxiliary subunit gamma 1)
- CLEC5A (C-type lectin domain containing 5A)
- CHML (CHM like Rab escort protein)
- LILRB3 (leukocyte immunoglobulin like receptor B3)
- CD6 (CD6 molecule)
- BCAR3 (BCAR3 adaptor protein, NSP family member)
- ALDH18A1 (aldehyde dehydrogenase 18 family member A1)
- GFI1B (growth factor independent 1B transcriptional repressor)
- ARMC8 (armadillo repeat containing 8)
- CDKL5 (cyclin dependent kinase like 5)
- DBN1 (drebrin 1)
- CD7 (CD7 molecule)
- GRK3 (G protein-coupled receptor kinase 3)
- PGRMC1 (progesterone receptor membrane component 1)
- HROB (homologous recombination factor with OB-fold)
- DOCK6 (dedicator of cytokinesis 6)
- DCAKD (dephospho-CoA kinase domain containing)
- ASNS (asparagine synthetase (glutamine-hydrolyzing))
- ATP5MJ (ATP synthase membrane subunit j)
- PSME2 (proteasome activator subunit 2)
- PEX11A (peroxisomal biogenesis factor 11 alpha)
- MSH6 (mutS homolog 6)
- KIFBP (kinesin family binding protein)
- COA1 (cytochrome c oxidase assembly factor 1)
- ARL1 (ARF like GTPase 1)
- CD320 (CD320 molecule)
- KRT10 (keratin 10)
- UBE2A (ubiquitin conjugating enzyme E2 A)
- UBE3C (ubiquitin protein ligase E3C)
- OXLD1 (oxidoreductase like domain containing 1)
- TRAM2 (translocation associated membrane protein 2)
- AMH (anti-Mullerian hormone)
- PIP4K2B (phosphatidylinositol-5-phosphate 4-kinase type 2 beta)
- CNOT4 (CCR4-NOT transcription complex subunit 4)
- RPL39L (ribosomal protein L39 like)
- GNAS (GNAS complex locus)
- LAGE3 (L antigen family member 3)
- ZNF10 (zinc finger protein 10)
- HUNK (hormonally up-regulated Neu-associated kinase)
- FOLH1 (folate hydrolase 1)
- GK (glycerol kinase)
- YRDC (yrdC N6-threonylcarbamoyltransferase domain containing)
- BTD (biotinidase)
- LSR (lipolysis stimulated lipoprotein receptor)
- ANKRD2 (ankyrin repeat domain 2)
- FLJ11292
- GNB3 (G protein subunit beta 3)
- AMD1 (adenosylmethionine decarboxylase 1)
- CD84 (CD84 molecule)
- HAUS7 (HAUS augmin like complex subunit 7)
- CPA2 (carboxypeptidase A2)
- NRIP3 (nuclear receptor interacting protein 3)
- P2RY2 (purinergic receptor P2Y2)
- CENPA (centromere protein A)
- WASF3 (WASP family member 3)
- H2AZ2 (H2A.Z variant histone 2)
- ADGRE3 (adhesion G protein-coupled receptor E3)
- DUSP3 (dual specificity phosphatase 3)
- HNRNPC (heterogeneous nuclear ribonucleoprotein C)
- IRF5 (interferon regulatory factor 5)
- ANKRD27 (ankyrin repeat domain 27)
- JMJD6 (jumonji domain containing 6, arginine demethylase and lysine hydroxylase)
- GAS7 (growth arrest specific 7)
- GPX7 (glutathione peroxidase 7)
- DAXX (death domain associated protein)
- HUS1 (HUS1 checkpoint clamp component)
- ATP6V0A1 (ATPase H+ transporting V0 subunit a1)
- ADAM5 (ADAM metallopeptidase domain 5 (pseudogene))
- ASB1 (ankyrin repeat and SOCS box containing 1)
- DHDDS (dehydrodolichyl diphosphate synthase subunit)
- CNIH1 (cornichon family member 1)
- MAPK14 (mitogen-activated protein kinase 14)
- ABHD2 (abhydrolase domain containing 2, acylglycerol lipase)
- ARHGDIB (Rho GDP dissociation inhibitor beta)
- ANK1 (ankyrin 1)
- LDLRAP1 (low density lipoprotein receptor adaptor protein 1)
- CES3 (carboxylesterase 3)
- ATP8B4 (ATPase phospholipid transporting 8B4 (putative))
- CRK (CRK proto-oncogene, adaptor protein)
- C2CD2 (C2 calcium dependent domain containing 2)
- ATP2A3 (ATPase sarcoplasmic/endoplasmic reticulum Ca2+ transporting 3)
- MPP3 (MAGUK p55 scaffold protein 3)
- OXCT1 (3-oxoacid CoA-transferase 1)
- DEGS1 (delta 4-desaturase, sphingolipid 1)
- CDC16 (cell division cycle 16)
- ACTR5 (actin related protein 5)
- STAT5B (signal transducer and activator of transcription 5B)
- CD47 (CD47 molecule)
- APPBP2 (amyloid beta precursor protein binding protein 2)
- GUCY1A2 (guanylate cyclase 1 soluble subunit alpha 2)
- CD86 (CD86 molecule)
- FUT2 (fucosyltransferase 2 (H blood group))
- CDH18 (cadherin 18)
- AMBRA1 (autophagy and beclin 1 regulator 1)
- SNCA (synuclein alpha)
- ATP6V1D (ATPase H+ transporting V1 subunit D)
- EED (embryonic ectoderm development)

Gene set: CPC009 MCF7 24H-BRD-K38625260-10.0
